Organism: Homo sapiens
Source: Harmonizome dataset Carcinogenome Chemical Perturbation Carcinogenicity Signatures
Set type: small molecule perturbation
Association: gene-small molecule perturbation associations by differential expression of gene following small molecule perturbation
Measurement: gene expression by L1000 assay

Increased expression (28):
NOTCH1, GSTZ1, EVL, GPER1, CIAO3, PPP1R13B, HERC6, E2F2, ZNF589, C2CD2, ADGRE5, P4HTM, UBQLN2, CEMIP2, CHN1, IKBKE, FPGS, RFNG, SATB1, ZFP36, HOXA10, SRC, EGF, CORO1A, LPAR2,
POLE2, GAL3ST4, SLC75A1

Decreased expression (26):
- CCNB2 (cyclin B2)
- ST6GALNAC2 (ST6 N-acetylgalactosaminide alpha-2,6-sialyltransferase 2)
- IARS2 (isoleucyl-tRNA synthetase 2, mitochondrial)
- PLK1 (polo like kinase 1)
- CNDP2 (carnosine dipeptidase 2)
- PCNA (proliferating cell nuclear antigen)
- CCDC86 (coiled-coil domain containing 86)
- HERPUD1 (homocysteine inducible ER protein with ubiquitin like domain 1)
- ITGAE (integrin subunit alpha E)
- TM9SF3 (transmembrane 9 superfamily member 3)
- FGFR4 (fibroblast growth factor receptor 4)
- TRIB3 (tribbles pseudokinase 3)
- WASHC4 (WASH complex subunit 4)
- FAIM (Fas apoptotic inhibitory molecule)
- PEG10 (paternally expressed 10)
- OXA1L (OXA1L mitochondrial inner membrane insertase)
- HMGCS1 (3-hydroxy-3-methylglutaryl-CoA synthase 1)
- TARBP1 (tRNA guanosine 2 -O-methyltransferase TARBP1)
- SCGB2A2 (secretoglobin family 2A member 2)
- NRIP1 (nuclear receptor interacting protein 1)
- SNX11 (sorting nexin 11)
- CTSD (cathepsin D)
- CCNB1 (cyclin B1)
- GNAS (GNAS complex locus)
- RPS5 (ribosomal protein S5)
- CAB39 (calcium binding protein 39)

Set: CRCGN010_HEPG2_24H:C09
1-phenyl-2-thiourea 10.15 um perturbation at 24 h in HEPG2 (Carcinogenome)
